# L-NIL

Organism: Homo sapiens
Source: Harmonizome dataset DeepCoverMOA Drug Mechanisms of Action
Set type: drug perturbation
Association: gene-small molecule associations by differential expression of gene following small molecule perturbation
Measurement: protein expression by mass spectrometry

High expression (100):
DNAH1, ARHGEF37, ANKRD13B, CARD8, RPGRIP1L, ITGB1, RPE, DCAF5, RMI2, TPM4, B4GALNT1, BAIAP2, RAB40C, MBP, ENC1, SLC3A2, CDCA4, GINS3, TRIB3, ZNF226, RAB36, TOX2, RBIS, RCHY1, SEMA6B,
TCF3, TRIM8, EEF1AKMT4-ECE2, NAT9, FZD3, KCTD20, GRTP1, ZNF629, SAMD12, PRR3, AMD1, ARHGAP22, CST6, PPP1R11, PRRX2, PSMG4, PGBD2, VCF1, F3, PPRC1, HDIP1, CDC6, TIPE1, TNFAIP1, NAGS,
TRIM44, ASB13, RWDD1, HOXB4, GATD1, ATXN7L3B, JPT1, TCOF1, USPL1, USP43, TXN2, CEP152, TLE1, NOP53, SKA3, ZNF428, NME6, AAMDC, LGALSL, PRR5, PTMA, HNRNPA1, FAM171A1, FBXO44, MCRIP2,
KLK6, ZFP36, DGKD, KLHL21, CCDC138, CDC25A, COPRS, MGA, SPIN4, ZNF142, B4GALT3, TXLNG, ATXN1L, SATB2, CEP70, KCTD12, GOLGA4, AURKA, CEP43, CNPY2, DCLRE1A, DNAAF2, GEM, CCNB1, FRY

Low expression (100):
KLHL23, ACIN1, CLGN, FTL, TEN1, CKM, NIPA1, SAXO6, DHRS2, FHIT, FGFBP1, ABCD1, CENPP, TRNAU1AP, KLF5, AZGP1, ELK1, PLPP3, DST, ATP8B3, MT-CO1, TMEM219, KMT2B, FCHO1, ZDHHC3,
FURIN, TM7SF3, NR4A2, RETREG2, HINFP, ATP13A2, ZNF250, DNM1, LAMA2, NDFIP1, KDELR1, CES2, PLSCR3, NMRK1, SULF2, NEU3, RAD51B, CRYM, APOE, CAB39L, CADPS, GET1, TRANK1, FN1, TM7SF2,
LAMA1, C2CD4C, ESYT2, ZNF14, GUK1, SERPINI1, ZNRF2, DPYD, MARK4, TMEM67, HAL, MERTK, PKM, CEP295, PACSIN1, SNTB1, PRR36, LPIN1, TSPAN3, RETREG3, CUX1, H1-0, PSMC1, DYNLT3, MTRES1,
SLC39A11, FASTK, ZNF532, TPCN1, SHROOM3, GRAMD4, ZBTB4, HSPG2, CCN2, TBX3, FMNL1, PSAP, SYT7, PLEKHB1, JMJD8, TYMP, PTPRD, GNPTG, PCMTD1, ELOVL6, TRIR, PBLD, BLOC1S4, EHD3, SRRD

Link: https://pubchem.ncbi.nlm.nih.gov/compound/2733506
